Organism: Homo sapiens
Source: Enrichr library LINCS L1000 Chem Pert
Set type: genes differentially expressed after treatment with a drug or compound
Resource: https://clue.io/

Up-regulated or higher (19):
AKT3, HLF, PTK2B, CLCNKB, BMP3, ETF1, CEP170, CAPZA2, MVB12B, ATG9A, MNAT1, CCHCR1, DNAI2, XK, FZD9, APC2, ZNF83, ADH5, CREB3L1

Down-regulated or lower (3):
DDR2 ECD PDE4DIP

Gene list: CPC001 PC3 24H-ag 556-10.0
